Organism: Homo sapiens
Source: Harmonizome dataset LINCS L1000 CMAP Chemical Perturbation Consensus Signatures
Set type: small molecule perturbation
Association: gene-small molecule associations by differential expression of gene following small molecule perturbation
Measurement: gene expression by L1000 assay

Decreased expression (1):
- PLA2G15 (phospholipase A2 group XV)

Gene set: SA-440968
